Set: BRD-K90469014
Species: Homo sapiens
Database: Harmonizome dataset LINCS L1000 CMAP Chemical Perturbation Consensus Signatures
Set type: small molecule perturbation
Association: gene-small molecule associations by differential expression of gene following small molecule perturbation
Measurement: gene expression by L1000 assay

Increased expression (2):
- SIRT3 (sirtuin 3)
- IFNAR1 (interferon alpha and beta receptor subunit 1)

Decreased expression (1):
- GAPDH (glyceraldehyde-3-phosphate dehydrogenase)
